# Resting Activated Jurkat E6 GSE145453 1

Organism: Homo sapiens
Source: Enrichr library RNAseq Automatic GEO Signatures Human
Set type: genes differentially expressed between conditions of a GEO RNA-seq study

Up-regulated or higher (250):
AC005336.4, AC007192.4, AC073135.3, ADAM17, ADORA2B, AGO2, ARAP2, ARC, AREG, ATG101, ATP2B1, ATP6V0A4, B3GAT1, BAIAP2, BCL2A1, BHLHE40, BIRC3, BTG2, C11orf96, CACNB1, CAMKK1, CATSPER1, CBFB, CD248, CD40LG,
CD69, CD83, CDKN1A, CEP170B, CH507-9B2.1, CHST1, CHSY1, CLIC1, CMKLR1, CSRNP1, CST6, CTD-3138B18.4, CXXC5, CYP4F11, DBNDD1, DCHS1, DDIT3, DDR1, DNAJB11, DNAJB5, DPF1, DUSP2, DUSP4, DUSP5, EGR1,
EGR2, EGR3, EGR4, ENC1, ENTPD2, EPOP, F3, FAM220BP, FAM89A, FASLG, FBXO11, FHDC1, FJX1, FLT1, FOS, FOSB, FOSL2, FOXA2, FUT7, GADD45A, GADD45B, GATA2, GCNT4, GEM, GFOD1,
GJB2, GNA15, GPR137B, GPR3, HERPUD1, HIC1, HIVEP2, HIVEP3, HMGCS1, HOMER1, HRH1, HRH2, HSPA5, ICOS, ICOSLG, ID2, IDI1, IER2, IER3, IFNGR2, IL21R, IL27RA, IL2RA, IL2RB, INSIG1,
IRS2, IRX3, ITPKA, JADE1, JAKMIP3, JUNB, JUND, KCNA1, KCNK5, KDM6B, KLF10, KLF9, LAX1, LCP2, LFNG, LPAR5, LRRC32, LRRC8B, LTA, LTB, LTBP3, MAP2K3, MAP3K11, MB, MCL1,
MDGA1, METRNL, MIDN, MMP10, MPZL3, MUC2, MUC4, MUC5AC, MYADM, N4BP3, NAB1, NAB2, NCOA2, NEU4, NFATC1, NFKBIA, NFKBID, NID1, NINJ1, NPIPB11, NPPC, NR4A1, NR4A2, NR4A3, NRARP,
NTRK1, OTUD4, P2RY11, PDCD1, PDGFA, PDLIM4, PER1, PGBD5, PHF13, PHLDA1, PHLDB1, PIM3, PLAU, POU2AF1, PPAN-P2RY11, PPP1R16B, PRDM8, PRNP, PRR29, PTGER4, PTPN7, PTPRE, PUDP, RAB20, RAB43,
RAB7B, RARA, RASGEF1B, RCOR1, REL, RELB, RGCC, RNF19A, RP11-231C14.4, RP11-365D9.1, RP11-392E22.5, RP11-392E22.9, RP11-403F21.4, RTP5, RUNX3, SACK1G, SAMD10, SCG2, SDCBP, SEMA7A, SERPINE1, SERTAD1, SGK1, SH2B3, SH2D2A,
SKI, SLC19A1, SLC32A1, SLC7A5, SNAPC2, SNX33, SOCS1, SOX8, SPATA2L, SPRY2, SPRY4, SPSB1, STARD4, STUM, TAGLN3, TBKBP1, TBX21, TESK1, TGFBR2, TMEM217, TMEM88, TMPRSS13, TNF, TNFRSF12A, TNFRSF13C,
TNFRSF18, TNFRSF1A, TNFSF14, TNNT3, TPM4, TPSAB1, TRAC, TRAF1, TRAF4, TRAV8-4, TREH, TRIB1, TRIM67, TRIM71, TSHZ3, UBXN10, USP27X, VASP, VGF, XIRP1, ZFP36, ZFP36L1, ZNF48, ZSWIM6, ZYX

Down-regulated or lower (250):
LRRC38, CCDC74B, AMPD3, LRRC1, RAB3D, MGAT4A, TRANK1, RP5-875O13.7, GALNT8, BMF, RIPOR2, ZNF80, TRIM46, ENO1P4, SIPA1L2, BCL9, TBC1D10A, LRIG1, SLC35E2A, ASCL4, TTC16, TMEM198B, RASGRP1, COBL, AFAP1L2,
ATXN7L1, CASTOR1, SUGP2, SYNRG, TMEM169, CH17-260O16.1, SLC11A2, SELPLG, ZFP36L2, ADCYAP1, GALNT6, UBL4A, CNR2, AC213203.1, ADCY7, STK17B, ZNF462, BCL11B, PRR12, LDB1, ZNF217, JPH1, GCSAM, C2CD2L, FLJ42102,
CARINH, AMER1, TEX14BP, RP3-370M22.8, ACAD8, INPP5D, ZFYVE21, RP11-666O2.4, SLC25A38, BTN3A1, MYC, CTC-479C5.12, AC138517.6, EEPD1, GS1-393G12.13, STING1, PTGDR2, E2F2, CCDC88C, TSPAN14, ZBED4, STARD5, IGF1R, DAG1, E2F7,
KLLN, ADAMTS1, MLXIP, AMOTL1, C21orf58, GLB1L3, SOX11, PAFAH2, CAMK2G, ATP8A2, ACKR3, SERINC5, NEIL3, TRBV7-2, STARD9, SULT1A1, HOMER2P1, DHX58, BTN3A2, PLEKHG3, RUMY3, CDCA8, CPEB3, L3MBTL1, LRRC18,
USP20, ZYG11B, B4GAT1, MAP1A, FGD5, ISCA1P1, CACNA1H, ARHGAP23, PTK7, IFFO1, RP11-307N16.6, WASH5P, TRIM65, MOCS1, NLRC5, PLD6, RASSF3, TLE1, RAD52, CTD-2207O23.3, GRAMD2A, ZNF792, BCORL1, TRARG1, OSM,
RP11-632K20.7, CHAD, S1PR3, PLK1, ARHGEF11, SMIM3, ANXA2R, CCR5, EME2, SNPH, BCL7A, ZMYM3, RBSN, PGPEP1, CTD-2550O8.5, RP11-45M22.4, SEC31B, PALM2AKAP2, CD1D, RAB11FIP5, DCLK3, GIMAP1, GIMAP5, MYCL, FANCE,
AKNA, PANK1, SACK1F, POU3F2, CIAO3, MYO18A, GIMAP7, ELF4, KCTD7, TERT, KIF20A, RTL10, PLCG1, TFAP2C, DAB2IP, TMEM229B, MTMR4, RP4-539M6.19, SMAD1, ZMYND8, DND1P1, MAPK14, GIMAP1-GIMAP5, SMAD6, ETS1,
DNMT3B, DHRS13, MFHAS1, APBB3, STRA6, CENPA, LDC1P, HPS4, PAG1, KNSTRN, PLXNB3, SSH3, IKBKGP1, TRAF3IP3, PIK3R5, ACACB, POLG2, NSUN5P1, ZNF710, ACVR2B, PRKCQ, KCNA6, SLC25A29, CMPK2, KCTD11,
GRAP2, PSRC1, PHF7, MICB, AC008746.5, HJURP, SASH3, GNAZ, AFF1, ADAMTS7P1, ZNF367, ENGASE, RCBTB2, RCOR2, RGMA, RNF144A, PIF1, PHF12, LRRC37A4P, INAVA, KIF18B, MTCL1, GFI1, RHOH, LAIR1,
EDAR, RAG1, DENND3, CREBZF, TNRC6C, RP11-345P4.6, CYTH1, F2RL2, GTSE1, NKX3-1, NTRK3, CASQ2, HUNK, SPSB4, GIMAP6, DAAM2, UCK2, LINC02693, FAM53B, ATOSB, IGHV3-13, BTBD6P1, POLR1HASP, SMAD7, CHST12

Study: GSE145453
